# Modification Alteration Ebv Gc GSE135176 2

Organism: Homo sapiens
Source: Enrichr library RNAseq Automatic GEO Signatures Human
Set type: genes differentially expressed between conditions of a GEO RNA-seq study

Up-regulated or higher (250):
AADAC, ABCC4, ABCD3, ABLIM1, ACSL1, ACSS1, ADAM9, ADD3, ADGRL1, ADH1C, AGO2, AGR2, AHCYL2, AKR1B10, AKR1C1, AKR1C2, ALDH1A1, ALDH2, ALDH3A2, ANKRD17, ANO1, ANXA10, APP, ARHGAP5, ARHGEF12,
ASNS, ATP2C1, ATP6V1C1, ATP8A1, AZGP1, AZIN1, B3GNT3, B4GALNT3, BACE2, BST2, C9orf152, CD24, CD46, CDC50B, CEMIP2, CES2, CHDH, CHPT1, CILK1, CLDN18, CMTM4, CPD, CPSF1, CPT1A, CST2,
CTSB, CTSC, CTSD, CTSE, CTSH, CYRIB, DAZ2, DCAF13, DDC, DMKN, DNAJC3, DNASE2, DTX4, DUSP4, EFR3A, ELF3, EMC2, ENTPD5, EPB41L1, EPB41L2, EPB41L4B, EPCAM, EPHB2, EPPK1, EPS8L3,
ESRP1, ETV5, F11R, FAM53B, FAR1, FAT1, FDFT1, FGFR4, FNBP1L, FOXA2, FOXQ1, FUT4, FXYD3, FZD6, GALNT1, GALNT4, GALNT6, GATA6, GCLC, GFUS, GLB1L2, GLUL, GMDS, GOLM1, GRHL2,
H1-0, HABP2, HK2, HLA-DRA, HMGCS1, HNF4A, HOOK1, HS2ST1, IDH1, IFI30, IL1RN, IMPA2, IPO5, ITGA6, ITGB5, ITPRID2, JUP, KAT6A, KLF13, LAD1, LAMC2, LGR4, LGR5, LLGL2, LRP5,
LRRK1, LSR, MAGEA3, MAGEA6, MCM4, MIA2, MLPH, MMP1, MOGAT2, MORC4, MT-ND4L, MTDH, MTMR2, MTMR9, MUC1, MUC13, MYH14, MYO10, MYO6, NAPRT, NCKAP1, NDRG1, NELL1, NFE2L2, OAT,
ODAM, OSBPL10, OTC, OXR1, PAGE4, PARP10, PATJ, PCK2, PERP, PGC, PHETA1, PIK3C2A, PIK3C2B, PINX1, PIP5K1B, PKP3, PLA2G2A, PLA2G4A, PLBD1, PLEKHA1, PLEKHA6, PLPP2, PLS1, PPARG, PRKCI,
PRR15L, PRSS23, PSAT1, PTK2, RAD21, RASEF, RAVER2, RBM47, REG1A, REG4, RETSAT, RGS5, RNF128, RNF43, ROCK1, RPS4Y1, S100P, SACK1H, SAT1, SEL1L3, SEPHS2, SERINC2, SERINC5, SERPINB1, SHISA6,
SLC12A2, SLC12A7, SLC43A1, SLC44A1, SLC4A4, SLC6A19, SLC6A6, SLC9A2, SMPX, SORBS2, SOS1, SOX21, SPINK1, SPINT2, SPTBN1, ST14, STARD10, STT3B, SUCLG2, SULT1E1, TACC1, TBC1D4, TBX3, TC2N, TCN1,
TENT5A, TFRC, TGFBR2, THAP12, TM9SF2, TM9SF3, TMEM238L, TNFRSF1B, TNIK, TNKS, TP53I11, TRHDE, TSPAN32, TSPAN8, UBAC2, UBR5, UGDH, UGT1A10, UGT1A6, USH1C, VGLL4, VSNL1, ZCCHC14, ZNF503, ZNF664

Down-regulated or lower (250):
ACOT7, ADRM1, AKR1B1, ALYREF, AMOTL2, ANXA1, ANXA2, ANXA6, APBB1, APBB1IP, ARHGDIA, ARPC1B, ATOX1, AXL, B4GALNT4, BASP1, BDNF, BEX1, BEX3, BID, BMP4, BMP5, BNIP3, BTF3, C12orf57,
CALD1, CAV1, CAVIN1, CBS, CCDC80, CCN1, CCN2, CDH2, CDK7, CDKN2A, CHLSN, CITED2, CKB, COL12A1, COL1A1, COL4A1, COL4A2, COL5A2, CPNE7, CRIP2, CSRP1, CTSL, CUTA, DBN1, DDX47,
DHFR, DKK1, DKK3, DNAJB6, DNM1, DPYSL3, DRAP1, DUSP14, EDF1, EEF1A2, EHD2, ELOVL5, EMP3, ENO1, EPS8L2, ERCC1, FADS1, FADS2, FADS3, FAM50A, FBLN1, FBLN2, FERMT2, FGFR1, FKBP10,
FLNC, FNBP1, FOSL1, FSCN1, FSTL1, FYN, GABARAPL1, GADD45B, GAL, GATA2, GDI1, GFRA1, GLRX3, GNAI2, GPC1, GSTM3, GSTO1, HARS1, HBEGF, HSD17B10, HSPB1, ID1, IGFBP3, IRX1, ITGA3,
ITM2C, JPT1, KIFC3, KIRREL1, KRT7, KRT80, LDOC1, LGALS1, MAD2L2, MAGED1, MAP7D3, MAPK12, MCAM, MEA1, MELTF, MFGE8, MPG, MRPL14, MRPL28, MRPL41, MRPS24, MXRA7, MYBL2, MYL12A, MYL12B,
MYL6, MYL9, NAP1L1, NCS1, NDUFA2, NDUFA8, NDUFAF2, NDUFB11, NDUFB2, NID1, NME1, NME2, NPDC1, NPPB, NRSN2, NTMT1, NUDT5, OPTN, ORAI2, P3H1, P3H2, PALM2AKAP2, PDLIM1, PDLIM7, PEA15,
PFDN1, PFDN2, PFN1, PFN2, PHF19, PLAC8, PLAU, PLEKHO1, PLIN3, PLK2, PMP22, PPIA, PPME1, PPP1R15A, PPP1R18, PRELID1, PRSS21, PSMA2, PSMA7, PSMB4, PSMB6, PSMB7, PSMC5, PXDN, RAB31,
RAB32, RACK1, RBM3, RFC2, RFLNB, RHOC, RPL13A, RPL17, RPL18, RPL19, RPL24, RPL26, RPL26L1, RPL27, RPL35A, RPL36A, RPL4, RPLP1, RPS15, RPS15A, RPS23, RPS24, RPS4X, RTL8C, S100A13,
SDC2, SELENOH, SH3BGRL3, SHC1, SHLD2, SIRPA, SLC16A3, SLC43A3, SLC4A2, SLC6A8, SMS, SNRPC, SPARC, ST6GALNAC6, STMN1, STUB1, TAGLN, TAGLN2, TCEAL3, TGFB1, TGFBI, THBS1, THOC3, THY1, TIMP2,
TK1, TNFRSF12A, TOR1A, TPI1, TPM1, TPM2, TRIB3, TRIP10, TUBA1A, TUBA4A, TUBB3, TUBB4B, TUBB6, TUFT1, TWIST1, TWIST2, UBE2QL1, UCHL1, UPP1, UQCRQ, URM1, UROD, VIM, ZNF511, ZYX

Study: GSE135176
